# 4-Hydroxynonenal 5283344 human GSE2397 sample 3079

Organism: Homo sapiens
Source: Enrichr library Drug Perturbations from GEO
Set type: genes differentially expressed after treatment with a drug or compound
Resource: http://www.ncbi.nlm.nih.gov/geo/

Up-regulated or higher (390):
FBL, HSBP1, ORC6, RRS1, PPA1, POLE3, H2AZ1, COX14, SEC61B, LAPTM4A, PRELID1, RPL34, TUBB3, GABARAPL2, TOMM22, SRSF2, OCIAD2, PHB1, PCMT1, ODC1, EFR3A, PRDX6, AMD1, IER5, LSM4,
MIR4435-2HG, DAD1, ATP5F1A, RPL18AP3, MEAF6, NTMT1, DOLPP1, ZDHHC20, SRSF11, BAG3, CBX3, SMAGP, VKORC1, SRPK1, ENOPH1, RPL15, GOLGA8H, SMN2, LAMTOR4, GTF2IP1, GOLM2, DUT, RAB5IF, ZWILCH, SRP14,
PUS7, LOC100507455, FKBP11, SLC25A6, ACADM, ANP32A, KCTD9, CTNNAL1, PBK, C1QBP, CBFB, ACADVL, SRP9, ABHD3, EIF3I, PSAP, SBDS, RNF149, PARP1, TMX2, ALG8, RPS14P3, NABP1, GNG10, ZFAS1,
HSPA1B, FN3KRP, ATP6V1C1, OAZ1, DCUN1D5, GPHRA, IGF2R, SUMO4, OXA1L, LSM1, PRDX4, MAIP1, HIF1A, TCERG1, ABRACL, RIC8A, ACTL6A, AIDA, HMOX1, MRPL27, TCEAL4, TRMT5, PTTG1IP, TMEM123, BEX3,
ATP6V0E1, TRAM1, USP32P2, LCP1, ZNG1A, HNRNPA1L2, TFRC, RPL4, MRFAP1L1, SEC11A, UBA2, ACO1, CCDC51, ISCU, ANKRD27, SLC38A5, TMEM181, TM9SF2, RPL14, NEDD8, HMGN2, NUDC, KARS1, ARPC5, MRPL36,
DNAJB1, ELOC, FUBP3, SEM1, SLC71A3P, NEAT1, EDF1, COASY, TALDO1, NQO2, RPLP0P6, XPO1, MTPN, MRPS17, IFNGR2, UQCRB, KIAA1191, ZWINT, SSR2, OST4, PNRC1, BCL2L12, S100A16, SYAP1, YWHAZ,
ABCE1, SFTA1P, UQCRH, NHP2, PSMA6, TMSB10, CDC123, SACK1D, EIF3M, NCKAP1, SNRPF, FOXD1, CD164, ALYREF, VCP, HNRNPH1, IARS1, ATP6V0B, DHX9, DCAF6, LGMN, MIX23, UNG, NDUFAF2, GNL3,
PTGES3, SHCBP1, NBPF11, ARL6IP1, CAMLG, MDK, SEC24B, C19orf53, POLR2H, MAPRE1, EEF1B2, CACYBP, HNRNPC, NFKBIZ, POLR2B, MIF, UCK2, MRPL24, RAB1A, SNRPG, GMNN, IPO7, RAB10, ARPC3, RABGGTB,
FBXO30, SFN, GTPBP4, TMED7, PMPCB, RBM23, SSNA1, BCAP31, SLIRP, PRDX1, TRMT112, ZNHIT1, CKS2, WWP1, SPCS2P4, ARMC1, NSA2, NAE1, ANLN, ATP6V1F, UPP1, ATP5PF, TMED9, OTUD6B, CTSL,
DIABLO, NBPF14, ST13, NCOA4, RPS3, UFD1, BET1, SNHG17, MRPS21, EAF1, HSPE1, DDX39A, DYNC1I2, SELENOS, FTH1P5, ZC3HAV1L, KYAT3, ABCD3, GPN1, SLC26A11, ATP5IF1, SLC27A2, PPID, PPP2R1A, GDI2,
UBTD2, MDH2, CHUK, SRSF1, PKM, LSM14A, DNAJB11, SNRPD1, ANXA2, CD63, POLD2, IMP3, SURF4, RRM1, BMI1, PSMD2, NBPF15, RPL13AP6, NT5C3B, MORF4, CRY1, MFAP1, SLC18B1, DDX5, PSMC5,
STIP1, KPNA2, DNAJA1, SF3B6, NACA4P, TMEM14C, WDR43, EMC2, APEX1, TIMM21, RPS7, SRFBP1, TSR1, TUBA4A, SUMO2, HSPA8, TCEAL9, SUPT16H, DPY30, COX7C, NBPF10, PARK7, ID3, H1-0, RBX1,
TMED2, NDUFC2, TIMP1, RPL10A, HSPB1, HDHD5, ATP6AP2, AHSA1, KRT18, COPZ1, TOMM6, STT3A, CCT3, HACD3, CHCHD3, STIL, ZNG1F, MACROH2A2, CHCHD1, PGRMC1, WDR83OS, RPL7L1, ACAD8, FUCA2, PTMAP5,
ADSL, SLC25A5, RARS1, NAA50, MANF, RACGAP1, CCT8, TMCO1, GSR, NT5C3A, EPB41L4A-AS1, PDIA6, QARS, H2AC19, SNRPB2, TRAPPC3, SRXN1, TOMM7, ATP5MG, TMEM14B, TMBIM1, NUP35, MRPS24, PHYH, PSMB7,
HSPA4, ATP5F1B, CDC26, MGST1, GRB2, SNHG32, TMEM38B, ASNSD1, NQO1, ECHS1, IMPA1, VAT1, NBPF20, SAT1, COX16, XPC, SMURF2, S100A2, CCND2, COX6B1, DCXR, UBP1, EBPL, NME1, COPB1,
ETFA, RPN1, GBA1LP, TMEM147, MASTL, LYPLA1, SEH1L, HNRNPK, VPS26A, SARAF, DEGS1, TXN, CDC37, HSPA5, RPL36AL

Down-regulated or lower (210):
NDUFV3, PRPF8, AP1S1, LOC100505584, H3-3B, MT-CO2, MYC, EEF1A1, RPS27A, EPRS1, EIF2S2, RPL13A, MIR1244-3, TXNDC12, SOD1, GPX1, SMNDC1, MEA1, RPS19, CEBPB, RPL41, EEF2, NDUFA1, TUBB, RACK1,
RPS17, YWHAB, HAUS1, ELOB, ZCCHC8, EIF3E, LITAF, RAP1B, RPS21, SET, S100A6, TOP2B, GAPDH, RPS15, MKNK2, CALM2, RPS25, ATP1B3, GRINA, RPS2, RPS11, SLC4A2, RPL22L1, UCP2, RPS23,
CIC, RPL21, RPL38, COX8A, GARS1, PABPC3, RPSA, SLC39A1, ISOC1, PTMA, PSMA4, ITPR3, LDHB, RPL37A, RPL32, RPL3, APOBEC3B, TRMT11, MT1H, HMGA1, SF3B4, TPX2, NOP53, RPL36, BAG6,
RHOA, PFN1, FTL, NMU, NPDC1, ACOT9, CS, LOC100505497, TMA7, RPL27A, CCDC28A, HNRNPA1P10, SELENON, NBL1, PABPC1, LMNB2, HSP90AB1, CFL1, BZW2, ILK, BCL2A1, TMEM98, SESN2, RPL12, MT1X,
PSMD1, RPL35, CLPP, CUTA, SSR4, DUSP5, SLC35B1, DDIT4, CD81, TLNRD1, EPHA2, LONP1, DYNLL1, MRPL10, PSMG2, IER2, FABP5, EIF3H, OPHN1, TNFRSF12A, TSPO, RPS20, PCBP1, MT1HL1, THOC1,
RPL19, GNG5, RPL26L1, DARS1, HGS, CREG1, ALDH9A1, MT-ND4, HDGF, FOSL1, RPL30, ASNS, FXYD5, MT2A, ESPL1, ATF4, HNRNPA3, TXNDC5, RPS8, PSMD14, RUSC2, UBC, GNAS, SLC25A3, H3P6,
AXL, HSP90AA1, MRPL37, MCM7, LDHA, PCK2, PHC2, PLOD3, GPI, ERH, MT-ND3, CSNK2B, MT-ND2, COXFA4, EIF1, RPL18, RPL23A, RPL39, CCN1, ANXA2P2, RPS26, IL32, IRAK1, ANP32B, PTPRO,
RPL27, NME1-NME2, CCNG1, TUBA1B, UBE2S, GINM1, S100A11, PCLAF, PLSCR3, MRPL33, RPS5, RPL9, LOC100507328, RPS4X, LBR, RPLP0, ATP5F1D, FOLR1, ACTG1, UQCRQ, TUBA1C, RPS13, RAN, ACTB, IFI27L2,
RPL8, SSR3, FHL2, MYL12B, DDOST, ALDOA, RPLP2, TPT1, RPS3A, ANXA1

Study: GSE2397
